# CSTB_KO_GSE47516_678_mouse_mouse cerebellum at P30

Organism: Mus musculus (genes given as human orthologs)
Source: Harmonizome dataset GEO Signatures of Differentially Expressed Genes for Gene Perturbations
Set type: gene perturbation
Association: gene-gene associations by differential expression of gene A following perturbation of gene B
Measurement: gene expression by microarray

Increased expression (317):
BIK, MS4A8, GPR19, CD74, LGALS3, RAB30, SYNPR, CRYM, CXCL16, GBP4, CPXM2, HPGD, PM20D1, LRRC24, ITGA6, SVEP1, SPP1, PTPRO, ADORA1, VIM, FABP7, CTSD, C3AR1, CTSS, LYSMD1,
HACD4, LXN, SERINC4, ADAT2, PLD4, CH25H, STK32C, SLC25A34, MN1, EDNRB, LFNG, CXCL14, RIDA, FSCN1, RAP2B, SIGLEC8, CD68, MAPK9, B2M, IGSF23, ANXA3, OSMR, WDR41, PCDHB3, SUCLG2,
ITGAX, FEZ2, FYB1, AGT, CYP4F12, PPP1R3C, FAM151B, CCDC180, EMP2, NRK, SLAMF9, LY6H, ANKH, ATP2C2, LPXN, SYCE2, PARP12, TM2D3, CDKN1A, KCNK2, SAMHD1, NBR1, HLA-DQA1, EFR3B, LGALS8,
IFIT1B, CEBPD, ZFP36, BBOX1, S1PR3, MCM3, RNASE4, KCNQ5, SUPT16H, CX3CR1, EIF3J, SHOC2, CTSZ, SNU13, GBP6, CLU, LPL, COPB2, NUCKS1, CD48, MAMDC2, CSF1R, PSMC6, AKAP8L, DHX38,
NKAPL, ITGB8, DEF8, CTSH, PGAM1, SHOX2, NINJ2, CTSF, CPXM1, GLRA2, PLEKHG3, TLR2, BRD9, NPL, AP1S1, MATN4, CCL22, CMTM3, MARCO, LRP1B, CYBB, PXDN, MLC1, PER3, MON1A,
STX1A, LEO1, IBA57, FCGR2A, STT3A, C6, IRF8, OLFML3, OIP5, DIO2, SAT1, ABHD3, KCNE5, PLEK, DOK1, CRYBG3, XIRP1, UBE2K, CHI3L1, EIF2AK4, C3, OXA1L, FCER1G, TMEM176B, IGFBP4,
VPS39, ENTPD6, BTBD10, COL11A1, RLBP1, NIPBL, USP18, BLNK, CDK8, GFAP, REEP6, MFGE8, IL20RB, OCEL1, HSPA13, TUT7, CDHR1, LYZ, S100A1, MS4A13, GUSB, RAI2, CXCL13, C1QA, KBTBD11,
IFITM3, TP53INP1, TSPAN6, CASZ1, RDH5, DCT, MS4A7, INSIG2, LRRC8A, MAOB, EPM2A, FXYD6, CPA5, NGRN, CD300C, BRAP, CD34, LIMS2, CYP2B6, LAPTM5, ST6GAL2, CCDC6, CYBA, SLC43A3, SLC15A3,
DCTN5, BAMBI, HMBOX1, TCF12, ZNHIT3, C1QB, CCL3L3, GPR17, GRM5, PPP6R3, LY86, SLC19A3, MMP14, GRK5, PITPNM3, LDOC1, MPPED2, TIMP1, LIPK, SLX4, CD44, ZNF513, NUP98, F13A1, MKI67,
CARM1, AP1G2, KALRN, CCL2, PROS1, SLC2A5, SLC17A7, TDRD5, PRKD1, TRIL, ARR3, SLC11A1, TMOD3, CLEC7A, ATP6V0E2, EIF3D, CRHR1, GRN, IFI44, RNF146, PCDH8, DACT1, CRCP, ARHGAP45, CRTC3,
PSMC5, C1QC, OPRL1, FKBP2, PDPN, NID2, HYKK, IRF9, GIMAP1, IRX2, AQP4, OLIG2, TST, LNX2, CTSC, ADGRE1, EMCN, EHD4, SCYL2, MYL11, TAF8, WBP1, APLNR, ISL1, PDLIM4,
CST7, CYP7B1, CTSE, NOS1, RASGRF1, HEXB, PRDM5, ENDOU, NDUFAF4, PLCE1, ADGRG1, GSK3B, NSG2, TYROBP, LCN2, CD9, IRGM, GPR34, RTP4, CMTM6, MTSS2, IFIH1, IGSF3, PTPRC, SOX2,
CD53, LYPD5, PACRG, NAA25, CD14, RBM15B, RRAGC, MPEG1, CNMD, PEX26, LGALS3BP, LGALS9B, PLIN2, DUSP28, AIF1, SASH3, TMEM14A

Decreased expression (161):
LRBA, VGF, ACHE, CSTB, ALKBH5, IP6K2, OTOP2, KLHDC10, TENT5C, GFPT2, TENT4A, ATXN7L3, NAA50, CALCR, HIPK1, MSRB1, ZNF503, NFE2L1, MAPK12, BNIP1, KCTD3, NPY, HDAC6, SERPIND1, TRIQK,
HERPUD1, AGBL4, GLRA1, COPS4, TBC1D31, LGR4, ESCO1, FMR1, RNF43, LIPT1, ELK1, ALDH1A2, RYR3, GUCY2D, LZIC, CIB4, PSMB9, SDE2, MOBP, GEMIN5, CCDC138, AURKAIP1, GABARAP, ETNPPL, NEFH,
HFE, FCF1, INSRR, GTF3C2, RNF167, DAZ2, DUSP1, SNX17, SQSTM1, AMY2A, CNKSR3, NXF1, PIRT, FAM135A, OTX2, ASL, SPRY3, ALDH1A3, RASA3, APOA4, TF, IYD, GFI1, IMPACT, CCT3,
CCDC87, EIF3B, YEATS2, CCL1, CLPX, JUN, SPMIP10, POLG2, MYOCD, ZSCAN2, SYT4, PAPPA, LGI2, ITGB3BP, LRTM1, APPL1, KDM6A, CLIC6, CHST2, DGKD, NPB, USP26, ATP1A4, SLC47A1, DRP2,
NEURL1, S1PR5, RFXAP, CYP27A1, RET, ARHGEF40, PDZRN3, ZNF787, NPAS1, DOHH, CCDC73, RAB37, MLLT10, YRDC, CD2, PAPOLB, NRSN2, MAL, MECOM, OSR1, HACL1, ARSI, MAB21L2, ZDHHC21, KCNJ11,
KL, ITGAE, EIF1AX, NDFIP1, SPATA2L, NONO, TTR, TXNL4A, KIF2C, KAZALD1, GZMH, ZBTB35, KLHL33, KCNJ13, SEH1L, MAP2K4, VPS54, TYW2, MOGS, ROMO1, DAG1, GET4, FOLR1, CACNA1G, RBP4,
PRP4K, SCNN1G, IPO13, LURAP1L, OXTR, CHRM4, ISCA1, DNAJC8, IKBKB, RBMX2, GBGT1

Study: GSE47516
Link: http://www.ncbi.nlm.nih.gov/geo/query/acc.cgi?acc=GSE47516
